Organism: Homo sapiens
Source: Harmonizome dataset GEO Signatures of Differentially Expressed Genes for Viral Infections
Set type: virus perturbation
Association: gene-virus associations by differential expression of gene following viral infection
Measurement: gene expression by microarray

Increased expression (300):
ST13, RTRAF, GINM1, SPAG7, UBQLN1, RABGGTB, LHFPL6, PPIL4, SNHG6, FBXO38, ATP5F1C, COX6B1, HNRNPA1, HDLBP, UIMC1, EIF3H, DEDD2, DAP3, SPSB3, RPS25, FOSL2, HIGD2A, PHLPP1, SMIM29, RAB40C,
EEF1B2, ARF5, RPL7A, RNF214, RPS7, SH3GLB1, PARP6, ERP29, CDKN1B, NCK1, TMEM59L, RND3, OS9, UQCRH, EIF2AK1, EEF1D, ANXA1, CACUL1, PPP1R15A, FXR1, BANP, RPL36AP52, SUMF2, CLK3, DNAJC1,
PLS3, PFDN5, MTA1, PIGU, TRAPPC8, BACC1, CAST, TMEM60, RPL22, RPS3A, RBPJ, STK38L, DAAM1, SREBF2, TNFAIP8, RAB1B, SF3B1, LAMP1, RPL29, ZNF217, SPINT2, KTN1, HSBP1, NFIL3, SDF4,
DEF6, WASF2, CD99, EIF1, JDP2, B2M, SCNN1G, ITSN2, BACE2, MAN1B1, NR4A1, RNH1, RPS16, PPP2R1A, HOXA10, CACFD1, PLEKHF2, SMIM26, CSNK2B, GPHRA, CCNI, NXN, SLC25A6, MFF, RALBP1,
RNASEK, RPL4, NPC2, MED23, RSRC2, FEM1B, AAK1, SLCO3A1, AUH, NFATC3, RAD21, VGLL4, COPS8, TAF1D, AIG1, TXNDC12, SHC1, RPL13, KRT19, MID2, ABCC1, RPL36, SSR4, NR1D1, METTL9,
H1-10, RABEP1, DLG3, RANBP9, ARL13B, EPB41L5, NHS, QARS, PPIA, MSLN, FAM20B, ATP6AP1, ATRN, KDELR1, SNTB2, SCAMP2, PCCB, YME1L1, MLX, HK1, KARS1, PALMD, DEDD, DSC3, RAC1,
MAML2, LTA4H, EIF4EBP1, AIP, ARPC3, RUSF1, CSTA, HEBP1, ZFAND3, SNHG32, LINC00189, EIF3D, RPL24, LOC286254, SKAP2, BEGAIN, CCNL1, TMED10, IRAK2, FYRD1, SCP2, RPL8, SELENOF, ABCC9, PRKCSH,
LSM12, RSF1, MTX2, SQOR, SEPTIN2, WDFY1, RPS17, RTN4, INTS6, LRRC1, OCIAD2, P4HB, RPL38, BAG6, COX7C, KIR2DS2, ZNF697, KCNJ2, RPS13, NACA, PER3, DYRK1A, TTLL1, DIAPH2, DDB2,
ATF7, MTX3, H1-10-AS1, FLRT3, RPL36A, ANKZF1, PAPPA, DMWD, ZCRB1, PHF3, GUK1, DNAJC27, UBXN4, EIF4B, SORBS2, VPS72, YPEL4, CTXN3, FTL, MAP2K2, RNF146, DNAJA3, UBE3C, MSN, TMEM230,
RPL14, ARHGEF15, CAMSAP3, RPN2, SNORA72, IQCF1, GHITM, GDE1, USH1G, COX7A2L, ME2, COX7CP1, SETDB2, BHLHE40, ATP5MK, ANAPC11, LINC00520, LRRC8A, CEP250, KITLG, HMGB2, COX8A, CSDE1, NF1, CEP63,
KPNA6, PRPF8, SMG7, ECSIT, SF3B2, CYSTM1, IQGAP1, CEP350, ATP5F1B, MYLK2, CDK3, MTX1, ZC3H15, EPC1, PDLIM1, ELMOD2, GADD45B, PABPC3, EIF3E, SNAI2, PLPPR2, TPP1, ADPRM, AP1S2, DDIT3,
RDX, ZFYVE19, GBF1, HIF1A, CTDSPL, DDIT4, RNF213, RNF43, FAU, MED15, POLR1D, TNFAIP3, PFN2, SHMT2, CTTN, CCND3, GON4L, GNAS, DGCR6, RPL6, COL27A1, ITGB4, GNAI1, UBAC2, ALCAM

Decreased expression (300):
SPATA2, YTHDF2, GPATCH2L, ARPC5L, DOLK, C8orf76, EIF1AD, ATXN7L3B, SLC52A3, VPS54, NAA60, EID1, PTP4A2, TXNL4B, TMEM203, CRYBG1, LPCAT1, TAF7, C14orf119, TRMT10C, RAB1A, MRM2, MTF2, PLAGL2, C2orf69,
TOP2B, ZFYVE21, RAB35, SDHAF2, C6orf120, NACC2, DUSP11, TMEM167A, POP1, MAD2L1BP, ZNF45, SREK1IP1, UBXN2A, FAM222B, ZNF146, SIRAL1, GTPBP4, TDG, TLNRD1, GABPB1, TXNIP, ATP13A3, MTMR9, MPHOSPH10, UTP3,
SON, METTL3, ARGLU1, LRIF1, FBXO28, PITPNB, BAG5, RPP14, GRPEL1, IKBKB, PLPP6, PNN, FASTKD3, WDR82, TMEM168, CDK12, OAZ2, SLC18B1, EDC4, BPTF, GSPT2, MTMR12, TPD52L2, SCNM1, ASNSD1,
HOMER1, AKAP8, EOLA2, MAML1, POFUT3, TMEM150A, NOM1, TBC1D24, TMEM164, KIF3B, C3orf38, SS18L1, RBM15B, SPATA2L, MOB1A, DIS3, VMA12, SPOPL, AP1G1, NAA35, TIGAR, MFAP1, GCH1, IKBKG, MAGEF1,
KIAA0753, VDR, FASTKD5, EOLA1, BAZ1A, PCYT1A, PIAS3, CPSF6, PAFAH1B1, TFCP2, AHCTF1, CDCA4, TM9SF2, SOX15, PPP1R35, TSLIG2, NIP7, USP15, TRUB2, PTRH2, WBP4, KGD4, TM2D2, ADD1, MAP2K3,
PDCD2, FHOD3, RINT1, SRP19, BET1L, MAEA, LRPAP1, G3BP2, ARRDC4, SUGT1, CHAMP1, LRCH3, SNHG12, LTB4R, TSLIG3A, TRIAP1, UBLCP1, FOXC1, LARP4B, KCTD20, MAPK8, E2F6, NKAPD1, BPGM, NXF1,
CDC26, DYRK2, SIRAL2, FUBP1, C1orf52, AQR, CYP27B1, CBLL1, PPP2CA, MAPK1IP1L, XKR8, BLOC1S4, MYD88, BZW1, SRSF10, RAMAC, SRPK1, PTHLH, PIP4K2B, TRMU, FYTTD1, PCYOX1, DDX20, HENMT1, EIF3J,
ENTPD4, GAPVD1, DIDO1, ASH1L, CALM1, TIA1, METTL13, MED17, BTBD7, ABRAXAS2, USP10, RAB5B, UBE2L3, MED10, REEP3, PREPL, MARVELD2, ZC3HAV1, UBE2F, TRMT61B, MBD4, B4GALT5, PI4KA, ANKRD46, CHST10,
RIOX1, NRBP1, TRAF4, EI24, MTR, RFX5, GTF3C2, GSPT1, ABL1, MAT2A, ADIPOR2, PNRC2, USP38, PHF10, WWTR1, MRFAP1L1, SURF6, DENND6A, THUMPD1, PUS3, PRKX, ZUP1, IQCE, ACTR8, NOL9,
RPL37A, DEGS1, STK35, RPS6KB1, PMM2, TMEM154, ABCB10, FAS, IMPA1, NCBP2, MOAP1, ATP13A1, CHD1, STYX, FAM85A, THTPA, SGSM2, CYB561D1, PHF23, SIX2, TUSC2, RANBP2, FBXO9, SMG8, PHAX,
ARHGAP17, SLTM, NEURL4, VANGL1, RAVER1, TMEM165, SGPP1, LINC00621, SAP30BP, PANK3, FASTKD4, MDH1, LEPROTL1, RRS1, HNRNPA0, PPP6C, LPGAT1, NSD1, PRR7, TAF11, POLR2L, FLJ44896, RDH11, UBE2Q2, SUOX,
NUFIP1P1, SMARCA5, ARHGDIB, NOC2L, LYPLA2, JPT1, PPP2R3A, LOC100129361, LMBR1, DDX5, CTDSP1, SOX7, TBCCD1, DHX15, RBM15, DUSP4, GPAM, RNF4, LINC01560, PMPCA, COMMD5, ATP6V0A1, MREG, LIN7C, SIRT6

Set: RSV_24Hour_19459069_GSE3397
Study: GSE3397
Link: http://www.ncbi.nlm.nih.gov/geo/query/acc.cgi?acc=GSE3397
